Sciatic Schwann Ep400 Remodeler GSE119132 1
Mus musculus, Enrichr library RNAseq Automatic GEO Signatures Mouse

Study: GSE119132
Set type: genes differentially expressed between conditions of a GEO RNA-seq study

Up-regulated or higher (250):
Actn4, Adam11, Adam19, Adgrb2, Adgre5, Akap12, Alcam, Anks1b, Anxa2, Apba2, Aplp1, Apod, Arhgap32, Arhgef3, Arrdc4, Asns, Astn2, Atp8b1, Axl, Bach1, Bcr, Bgn, Bhlhe22, Btbd16, Ccdc9b,
Ccl2, Ccl9, Ccnd1, Ccnd2, Ccnd3, Ccng1, Cd44, Cdh6, Cdk6, Cdkn2c, Cep85, Chmp4c, Clic4, Clstn2, Cnnm4, Col11a1, Col18a1, Col2a1, Col5a1, Col5a2, Col8a1, Col9a2, Coro1c, Cplx2, Crlf1,
Crppa, Csf1, Csmd1, Ctss, Cxcl10, Cxcl14, Cxcl16, Cyfip2, Dclk1, Dhh, Dhrs2, Dio2, Dnai2, Dnm1, Dnmbp, Dnmt1, Dusp10, Dusp6, E2f1, Eda2r, Ednrb, Efhd2, Efnb2, Egfl8, Emp1,
Epb41l3, Epop, Epyc, Ets1, Etv4, Etv5, Ezr, Fam20a, Fbn2, Fibin, Fkbp5, Fosl2, Foxm1, Frmd4a, Fxyd5, Fxyd7, Fyb1, Galnt6, Rgs16, Gdf11, Gdnf, Gm15807, Gpr137c, H3f3b, Hes1,
Hivep3, Hmga1b, Hmga2, Hmgb2, Hspa2, Htr1b, Htr2a, Id2, Ier5l, Igfbp2, Igfbp3, Iglon5, Il33, Itga5, Jag1, Elk3, Kcnk2, Kcnma1, Kif16b, Kirrel1, Klhl29, Klhl5, Klk10, Klk8, Klk9,
Knstrn, Krt80, Krtap9-21, Lbh, Lef1, Lgals1, Lgals3bp, Lgr6, Lmna, Lrig1, Lrrfip1, LTO1, Lyz2, Maff, Map4k3, Map4k4, Mcam, Megf10, Meox1, Mki67, Mmp9, Mpeg1, Mthfd1l, Mtss2, Musk,
Myo10, Nav2, Ndst4, Neto2, Ngfr, Nkd2, Nmnat2, Myc, Nrg1, Ntm, Oaz1, Onecut2, P3h2, Pakap, Pappa, Parp14, Parvb, Pcdh1, Pde1a, Pde4d, Pde8a, Pdlim4, Phlda1, Pak1, Pkp1,
Plat, Plekho1, Plxna4, Pmepa1, Postn, Prkg2, Ptgfrn, Pwwp4d, Racgap1, Rad54l2, Ripk2, Rnd3, Runx1, Runx2, S100a4, Sdc4, Sema3g, Sema6a, Septin9, Serinc5, Sh3pxd2a, Shroom4, Shtn1, Slc22a23, Slc35f1,
Slc4a7, Slit3, Slitrk2, Smad3, Snx16, Sorcs2, Sox4, Spata13, Specc1, Spry2, Spry4, Srxn1, St3gal2, Stac2, Stc1, Stk32a, Stum, Svep1, Tagln2, Tbc1d9, Tcf7, Tdg-ps2, Tenm1, Tenm2, Tenm3,
Tenm4, Tfap2a, Thbd, Thbs2, Thsd7a, Timp1, Tln2, Tnc, Tnfaip2, Tnfrsf12a, Tnfrsf21, Tnik, Trabd2b, Tspan4, Tubb3, Tyrp1, Ubash3b, Ucn2, Uhrf1, Vcan, Wfdc18, Xkr7, Xylt1, Zswim6, Zyx

Down-regulated or lower (250):
Aacs, Abca2, AC109138.1, Acaca, Acly, Adam10, Adcy1, Agrn, Ahcyl, Aif1l, Ak3, Alad, Aldh3b1, Ankfn1, Arl8a, Arnt2, Arvcf, Arxes1, Aspa, Atp1a2, Atp8a1, B3gnt5, BC049715, Bcar3, Bdh1,
Bicd1, Ca14, Cacna1a, Cadm3, Carns1, Ccdc74a, Cd24a, Cd59a, Cd82, Cd9, Celsr2, Cers2, Cers4, Cfap100, Chdh, Chst2, Cipc, Clasp2, Clcn3, Cldn19, Clip3, Clmn, Clvs1, Cnppd1, Col23a1,
Cpeb1, Cpeb2, Cracd, Crip2, Cryab, Ctnna3, Ctxn1, Cyp39a1, Cyp51, D430019H16Rik, Dclk3, Dhcr24, Dhcr7, Drp2, Dusp18, Dysf, Ecscr, Efcc1, Elovl1, Elovl6, Elovl7, Emp2, Epdr1, Erbb4, Fa2h, Faah,
Fads1, Fads2, Fads6, Fam107a, Far1, Fasn, Fdft1, Fdps, Fgf1, Fibp, Fntb, Fzd3, Gabarapl1, Gatm, Gdi1, Gjb1, Gjc3, Glod4, Gpr155, Gpr37l1, Grb14, Gypc, H2-DMa, H2-DMb1, Hecw2,
Hepacam, Hmgcr, Hmgcs1, Hsd17b11, Hsd17b7, Idi1, Insig1, Iqsec1, Itpk1, Itpkb, Itprid2, Kcna2, Kcnk1, Kcnmb4, Kif19a, Kif21a, Ldlr, Lrrc7, Lrrc75b, Lrrc8b, Lurap1, Magix, Mal, Mamld1, Mapk3,
Mapk8ip1, Mboat1, Mfsd2a, Mgat3, Mgll, Mme, Mob3b, Mpz, Mras, Msmo1, Mt1, Mt3, Mvd, Myh14, Myo7a, Napepld, Ncmap, Ndfip2, Nek1, Nfasc, Nipa1, Nkain2, Nkd1, Nsdhl, Ogn,
Pacs2, Paqr4, Paqr6, Paqr8, Pcyt2, Pea15a, Peds1, Plaat3, Plcb1, Plekhb1, Plin3, Pllp, Plxna3, Pmvk, Pnkd, Ppp1r16b, Ppp1r9a, Ppp2r2c, Mbp, Prickle2, Prrg3, Prss12, Prx, Ptpdc1, Ptpre,
Ptprf, Pmp22, Radil, Rap1gds1, Retreg1, Rhobtb3, Rimklb, Rnf122, Rnf128, Rnf13, Rnf5, Rps6ka2, S100a1, S100b, Satb1, Sc5d, Scarb1, Sccpdh, Scn3b, Scrn1, Sdk1, Secisbp2l, Sema3b, Sema4g, Sema5a,
Sema6d, Septin3, Sesn1, Sigmar1, Sirt2, Slc20a2, Slc25a1, Slc25a23, Slc36a2, Slc38a2, Slc43a2, Slc6a1, Slc9a9, Slco3a1, Smco3, Sncg, Snn, Sntb1, Acat2, Sorcs1, Spint1, Sptb, Sptlc2, Sqle, St6gal1,
Stard8, Stmn1, Svip, Syna, Syt11, Tcp11l1, Tecr, Tgfa, Tjp2, Tkt, Tlcd3a, Tll1, Tm7sf2, Tmcc2, Tmem134, Tmem229a, Tmem50a, Tuba1a, Ucp2, Ugt8a, Unc13b, Vat1l, Zfyve19, Zmym3
